Gene list: trichostatin A-1612
Species: Homo sapiens
Database: Harmonizome dataset CMAP Signatures of Differentially Expressed Genes for Small Molecules
Set type: small molecule perturbation
Association: gene-small molecule associations by differential expression of gene following small molecule perturbation
Measurement: gene expression by microarray

Increased expression (99):
- AAMDC (adipogenesis associated Mth938 domain containing)
- ABHD3 (abhydrolase domain containing 3, phospholipase)
- ACP6 (acid phosphatase 6, lysophosphatidic)
- ADD3 (adducin 3)
- ATP10D (ATPase phospholipid transporting 10D (putative))
- ATP1B1 (ATPase Na+/K+ transporting subunit beta 1)
- ATP6V1A (ATPase H+ transporting V1 subunit A)
- ATR (ATR checkpoint kinase)
- BAD (BCL2 associated agonist of cell death)
- BIN1 (bridging integrator 1)
- BLVRB (biliverdin reductase B)
- BMAL1 (basic helix-loop-helix ARNT like 1)
- CAMSAP2 (calmodulin regulated spectrin associated protein family member 2)
- CCL20 (C-C motif chemokine ligand 20)
- CCSER2 (coiled-coil serine rich protein 2)
- CD59 (CD59 molecule (CD59 blood group))
- CDKN2C (cyclin dependent kinase inhibitor 2C)
- CEP68 (centrosomal protein 68)
- CNNM2 (cyclin and CBS domain divalent metal cation transport mediator 2)
- CREB3 (cAMP responsive element binding protein 3)
- CX3CR1 (C-X3-C motif chemokine receptor 1)
- CYB5A (cytochrome b5 type A)
- CYRIA (CYFIP related Rac1 interactor A)
- DHRS1 (dehydrogenase/reductase 1)
- DNAJC12 (DnaJ heat shock protein family (Hsp40) member C12)
- DYRK3 (dual specificity tyrosine phosphorylation regulated kinase 3)
- ECI2 (enoyl-CoA delta isomerase 2)
- ENAH (ENAH actin regulator)
- EPAS1 (endothelial PAS domain protein 1)
- EXT2 (exostosin glycosyltransferase 2)
- EXTL2 (exostosin like glycosyltransferase 2)
- F11R (F11 receptor)
- FEZ1 (fasciculation and elongation protein zeta 1)
- FGFR1 (fibroblast growth factor receptor 1)
- FUCA1 (alpha-L-fucosidase 1)
- GBA1LP (glucosylceramidase beta 1 like, pseudogene)
- GCA (grancalcin)
- GGCX (gamma-glutamyl carboxylase)
- GPSM2 (G protein signaling modulator 2)
- GSDME (gasdermin E)
- GSTM4 (glutathione S-transferase mu 4)
- IFI16 (interferon gamma inducible protein 16)
- INPP4B (inositol polyphosphate-4-phosphatase type II B)
- ITM2C (integral membrane protein 2C)
- KIF5C (kinesin family member 5C)
- KIR2DL5A (killer cell immunoglobulin like receptor, two Ig domains and long cytoplasmic tail 5A)
- KLF13 (KLF transcription factor 13)
- LPAR6 (lysophosphatidic acid receptor 6)
- LTA4H (leukotriene A4 hydrolase)
- MAN1A1 (mannosidase alpha class 1A member 1)
- MAPRE2 (microtubule associated protein RP/EB family member 2)
- MARCKS (myristoylated alanine rich protein kinase C substrate)
- MARK4 (microtubule affinity regulating kinase 4)
- MBNL2 (muscleblind like splicing regulator 2)
- MCAM (melanoma cell adhesion molecule)
- MEF2C (myocyte enhancer factor 2C)
- MEGF9 (multiple EGF like domains 9)
- MINPP1 (multiple inositol-polyphosphate phosphatase 1)
- MOB3B (MOB kinase activator 3B)
- MOSPD2 (motile sperm domain containing 2)
- MPZL1 (myelin protein zero like 1)
- MTSS1 (MTSS I-BAR domain containing 1)
- NDE1 (nudE neurodevelopment protein 1)
- NFKB2 (nuclear factor kappa B subunit 2)
- NMRK1 (nicotinamide riboside kinase 1)
- PCNX2 (pecanex 2)
- PCSK7 (proprotein convertase subtilisin/kexin type 7)
- PFN2 (profilin 2)
- PICALM (phosphatidylinositol binding clathrin assembly protein)
- PIK3C2B (phosphatidylinositol-4-phosphate 3-kinase catalytic subunit type 2 beta)
- PJA1 (praja ring finger ubiquitin ligase 1)
- PLA2G12A (phospholipase A2 group XIIA)
- PLS1 (plastin 1)
- POGLUT2 (protein O-glucosyltransferase 2)
- PPP1R16B (protein phosphatase 1 regulatory subunit 16B)
- PRKAR2B (protein kinase cAMP-dependent type II regulatory subunit beta)
- PTX3 (pentraxin 3)
- RAB28 (RAB28, member RAS oncogene family)
- RAB31 (RAB31, member RAS oncogene family)
- RABAC1 (Rab acceptor 1)
- RARS1 (arginyl-tRNA synthetase 1)
- RBFOX2 (RNA binding fox-1 homolog 2)
- RIOK3 (RIO kinase 3)
- RNGTT (RNA guanylyltransferase and 5'-phosphatase)
- RUSF1 (RUS family member 1)
- SAR1B (secretion associated Ras related GTPase 1B)
- SHFL (shiftless antiviral inhibitor of ribosomal frameshifting)
- SMPDL3A (sphingomyelin phosphodiesterase acid like 3A)
- SOAT1 (sterol O-acyltransferase 1)
- ST3GAL5 (ST3 beta-galactoside alpha-2,3-sialyltransferase 5)
- STXBP1 (syntaxin binding protein 1)
- TMT1A (thiol methyltransferase 1A)
- TPD52L1 (TPD52 like 1)
- TPR (translocated promoter region, nuclear basket protein)
- TRIB2 (tribbles pseudokinase 2)
- TSPAN13 (tetraspanin 13)
- TUFT1 (tuftelin 1)
- WIPI1 (WD repeat domain, phosphoinositide interacting 1)
- ZFYVE16 (zinc finger FYVE-type containing 16)

Decreased expression (99):
ABCC4, ACSL5, ADI1, ARHGAP45, AVEN, C1orf174, C9orf40, CAD, CARD9, CBFA2T3, CCDC9, CD151, CIC, COMMD10, CTSG, DDX21, DNAJC11, DPP3, DYRK4, E2F6, ENTR1, FAAP100, FAM216A, FAM222B, FGR,
GALNT11, GMIP, GRAMD4, GTPBP3, GTPBP6, HINFP, IFIT1, IFRD2, IKZF5, INPP5E, ITGAL, KCTD15, KLHL21, LANCL2, LMNB1, LRP8, LYL1, MAT2A, MATK, MEPCE, MLST8, MON1B, MRPL12, MRPS34, MRTO4,
MX1, MYO9A, NUDT15, P2RY2, PAGR1, PEF1, PES1, PFAS, PHF21A, PRMT3, PRTN3, PTPN6, PUS1, PUS7, PWP2, RPS6KA4, SARS2, SCO2, SEH1L, SLC1A5, SLC22A4, SLC39A4, SLC5A6, SNHG3, SNUPN,
SPI1, SREK1, STAG1, STEAP3, TAF4B, TFB2M, THOC6, TIMCC, TINF2, TIPIN, TMEM11, TSPAN14, TTC27, TTK, TWNK, UBE2D4, UCK2, UNG, XPOT, ZCCHC8, ZEB2, ZNF16, ZNF692, ZNF804A
